# ALG12

Organism: Homo sapiens
Source: CM4AI KOLF21J CRISPRi Gene Perturbation Atlas, Harmonizome

Up-regulated genes (237):
SERPINF1, PDIA3, HLA-G, MEOX1, PIGB, SLC13A1, RAB6C, MAGEA6, POTEJ, OTUD4, TTLL2, UBE2Z, MS4A4A, AVPR1B, HTR3B, CDH5, KIF4B, PEBP4, NUTM2A, DDX53, PDIA4, DRD5, SH2D5, SLC12A3, AOC1,
PRSS41, ARHGAP36, SFTPB, ZNF81, PKD2L1, GRK1, CYP26B1, GFRAL, H2AC13, TSEN54, PCDHB10, RHOXF2, PEDS1, C1orf105, FGFBP1, CRYGA, GPR55, CLEC2B, VCX3B, SPATA3, TBX20, SSC5D, CGB7, FAM153A, OR52A5,
LRRD1, SPDYC, FGB, DAPL1, FAM43B, PDILT, SIGLEC7, FLI1, OR51B5, ZNF474, PRODH2, GJD2, RLN3, AMDHD1, RPS24, TRIM7, DEFB1, ADGRF1, ATG13, PLA2G4D, GPR149, MGAT4D, LY6S, SMIM38, GPR21,
CCDC87, MNX1, EGR2, MCIDAS, TIGIT, EEF1G, TNFSF8, DNAJC3, OR2L5, AMPD1, GFAP, NCBP2, CCDC154, ASGR2, SMIM31, TEX12, TNFRSF13B, SRI, SLC29A1, CXCL16, SULT1C3, TMPRSS6, CRY2, KCTD2, HORMAD1,
CHRFAM7A, TMC2, FBXL15, SLC25A52, DRC9, C16orf78, RAPH1, TPTE, ASPA, SMAP1, SBSN, SCHIP1, PRG4, TPRX1, NEUROG3, PNLIPRP1, SPATA31C2, CTXN2, AQP9, RNF126, ETV3L, C8B, BOLL, SLC35A2, SCML4,
STT3B, ADAM29, ZAR1, EVA1A, GRPR, GH1, RGPD3, SNX32, CRYBB2, LOC124900192, UNC119B, GNRH1, LOC124902436, NBAS, H2BW1, THUMPD1, RADX, SRPRA, PGA5, PDIA6, CELA3A, CEP295NL, DIO3, BRPF1, NPIPA8,
PXT1, CCDC42, CFI, SHISA3, IQSEC3, REG1A, HRCT1, CSDC2, GNG7, CALR, EZHIP, SNTN, PGBDF, CTXND1, HPCAL4, OR2G6, OR52P1, PSMA8, LANCL3, HSP90B1, C15orf62, SMIM42, ACYP1, FETUB, LILRB5,
TF, C8orf90, NXPE2, CFAP119, LTB, VTCN1, HTD2, CAPNS2, SCFD2, TNNI2, MSANTD5, DCT, CCPG1, GDNF, PHACTR2, CELF3, MYEOV, STYX, SLC2A5, CPXM1, ANGPTL5, DMRTC1B, SOWAHC, KRT83, SCN2B,
SERPINA12, CLEC4F, STRA8, NMUR1, MRPL27, SLC26A1, SSX3, STAMBPL1, OR10AG1, FAM149B1, H2BW2, HRG, B4GALNT2, NYAP2, NWD1, NOBOX, SNX33, LINGO4, SMIM23, GRP, ZFP3, PTPN11, CD79A, SHCBP1L, MAP3K8,
CLUL1, RPS2, GJB1, IL33, GABRA4, LOC107986837, HBZ, VAX1, CFAP144, ASAH2, ADH1A, FAM240A
